# vidarabine-3445

Organism: Homo sapiens
Source: Harmonizome dataset CMAP Signatures of Differentially Expressed Genes for Small Molecules
Set type: small molecule perturbation
Association: gene-small molecule associations by differential expression of gene following small molecule perturbation
Measurement: gene expression by microarray

Increased expression (98):
- ZCCHC4 (zinc finger CCHC-type containing 4)
- FOXG1 (forkhead box G1)
- WDTC1 (WD and tetratricopeptide repeats 1)
- RAB6A (RAB6A, member RAS oncogene family)
- CBL (Cbl proto-oncogene)
- FBXL7 (F-box and leucine rich repeat protein 7)
- ABCC3 (ATP binding cassette subfamily C member 3)
- INHBE (inhibin subunit beta E)
- RPL18 (ribosomal protein L18)
- CLN8 (CLN8 transmembrane ER and ERGIC protein)
- KHK (ketohexokinase)
- OVOL2 (ovo like zinc finger 2)
- MAP3K6 (mitogen-activated protein kinase kinase kinase 6)
- CACNG4 (calcium voltage-gated channel auxiliary subunit gamma 4)
- CFLAR (CASP8 and FADD like apoptosis regulator)
- IGFBP5 (insulin like growth factor binding protein 5)
- NHERF2 (NHERF family PDZ scaffold protein 2)
- TXNL4A (thioredoxin like 4A)
- WDR59 (WD repeat domain 59)
- VAMP2 (vesicle associated membrane protein 2)
- EMID1 (EMI domain containing 1)
- GSTM4 (glutathione S-transferase mu 4)
- PAX5 (paired box 5)
- DGAT1 (diacylglycerol O-acyltransferase 1)
- F2R (coagulation factor II thrombin receptor)
- SLC6A6 (solute carrier family 6 member 6)
- PRKAR1B (protein kinase cAMP-dependent type I regulatory subunit beta)
- PDLIM5 (PDZ and LIM domain 5)
- ALDH3B2 (aldehyde dehydrogenase 3 family member B2)
- CDC42EP2 (CDC42 effector protein 2)
- COL1A1 (collagen type I alpha 1 chain)
- GRM7 (glutamate metabotropic receptor 7)
- SLC24A3 (solute carrier family 24 member 3)
- RCBTB2 (RCC1 and BTB domain containing protein 2)
- KREMEN2 (kringle containing transmembrane protein 2)
- NGLY1 (N-glycanase 1)
- ACBD4 (acyl-CoA binding domain containing 4)
- RNF39 (ring finger protein 39)
- TMPRSS4 (transmembrane serine protease 4)
- ZNF230 (zinc finger protein 230)
- HDAC11 (histone deacetylase 11)
- FUT4 (fucosyltransferase 4)
- FADS2 (fatty acid desaturase 2)
- ZNF639 (zinc finger protein 639)
- CDON (cell adhesion associated, oncogene regulated)
- MST1 (macrophage stimulating 1)
- MYO1D (myosin ID)
- ATP2A3 (ATPase sarcoplasmic/endoplasmic reticulum Ca2+ transporting 3)
- PLAGL1 (PLAG1 like zinc finger 1)
- SPTAN1 (spectrin alpha, non-erythrocytic 1)
- LRCH1 (leucine rich repeats and calponin homology domain containing 1)
- PER1 (period circadian regulator 1)
- TIMELESS (timeless circadian regulator)
- MED18 (mediator complex subunit 18)
- RABGAP1 (RAB GTPase activating protein 1)
- NF2 (NF2, moesin-ezrin-radixin like (MERLIN) tumor suppressor)
- ARAP1 (ArfGAP with RhoGAP domain, ankyrin repeat and PH domain 1)
- HSPB3 (heat shock protein family B (small) member 3)
- PHC1 (polyhomeotic homolog 1)
- MINK1 (misshapen like kinase 1)
- VEGFB (vascular endothelial growth factor B)
- OTUD3 (OTU deubiquitinase 3)
- TMEM121 (transmembrane protein 121)
- LIN7B (lin-7 cell polarity scaffold B)
- ITGA2 (integrin subunit alpha 2)
- LRRTM2 (leucine rich repeat transmembrane neuronal 2)
- SMARCD1 (SWI/SNF related BAF chromatin remodeling complex subunit D1)
- FGFR4 (fibroblast growth factor receptor 4)
- EGR1 (early growth response 1)
- DAPK2 (death associated protein kinase 2)
- MBD3 (methyl-CpG binding domain protein 3)
- USB1 (U6 snRNA biogenesis phosphodiesterase 1)
- PIGN (phosphatidylinositol glycan anchor biosynthesis class N)
- PSMB2 (proteasome 20S subunit beta 2)
- CSF1R (colony stimulating factor 1 receptor)
- GNAS (GNAS complex locus)
- ONECUT2 (one cut homeobox 2)
- CLIC2 (CLIC family member 2)
- MCF2L (MCF.2 cell line derived transforming sequence like)
- GREB1 (growth regulating estrogen receptor binding 1)
- ZNF134 (zinc finger protein 134)
- SGSM3 (small G protein signaling modulator 3)
- PSIP1 (PC4 and SRSF1 interacting protein 1)
- AP3B2 (adaptor related protein complex 3 subunit beta 2)
- FGF18 (fibroblast growth factor 18)
- OVOL1 (ovo like transcriptional repressor 1)
- CYP3A4 (cytochrome P450 family 3 subfamily A member 4)
- ZDHHC11 (zDHHC palmitoyltransferase 11)
- SLC44A1 (solute carrier family 44 member 1)
- LENEP (lens epithelial protein)
- SIPA1 (signal-induced proliferation-associated 1)
- TRIM36 (tripartite motif containing 36)
- ABCB9 (ATP binding cassette subfamily B member 9)
- DGCR11 (DiGeorge syndrome critical region gene 11)
- KCNJ15 (potassium inwardly rectifying channel subfamily J member 15)
- GPR153 (G protein-coupled receptor 153)
- KCTD7 (potassium channel tetramerization domain containing 7)
- ZNF862 (zinc finger protein 862)

Decreased expression (99):
- ST3GAL5 (ST3 beta-galactoside alpha-2,3-sialyltransferase 5)
- STRN (striatin)
- DYRK3 (dual specificity tyrosine phosphorylation regulated kinase 3)
- KCNN4 (potassium calcium-activated channel subfamily N member 4)
- CHKB (choline kinase beta)
- ANKZF1 (ankyrin repeat and zinc finger peptidyl tRNA hydrolase 1)
- TNKS2 (tankyrase 2)
- MFSD11 (major facilitator superfamily domain containing 11)
- RHPN1-AS1 (RHPN1 antisense RNA 1)
- WDR33 (WD repeat domain 33)
- P3H1 (prolyl 3-hydroxylase 1)
- LOC202181
- SLC37A1 (solute carrier family 37 member 1)
- ARHGEF10L (Rho guanine nucleotide exchange factor 10 like)
- MED9 (mediator complex subunit 9)
- KLC2 (kinesin light chain 2)
- CCP110 (centriolar coiled-coil protein 110)
- ACADSB (acyl-CoA dehydrogenase short/branched chain)
- MBNL3 (muscleblind like splicing regulator 3)
- MAPKBP1 (mitogen-activated protein kinase binding protein 1)
- ABCC4 (ATP binding cassette subfamily C member 4 (PEL blood group))
- PNPO (pyridoxamine 5'-phosphate oxidase)
- LRRC20 (leucine rich repeat containing 20)
- PC (pyruvate carboxylase)
- CCDC47 (coiled-coil domain containing 47)
- MT1HL1 (metallothionein 1H like 1)
- SLC9A2 (solute carrier family 9 member A2)
- KCNMB3 (potassium calcium-activated channel subfamily M regulatory beta subunit 3)
- LRRC61 (leucine rich repeat containing 61)
- FGGY (FGGY carbohydrate kinase domain containing)
- C1orf159 (chromosome 1 open reading frame 159)
- LAMA5 (laminin subunit alpha 5)
- ITGA5 (integrin subunit alpha 5)
- SPATA2L (spermatogenesis associated 2 like)
- SPAG7 (sperm associated antigen 7)
- CDC50A (cell division cycle 50 P4-ATPase accessory subunit A)
- ZNF480 (zinc finger protein 480)
- FEM1C (fem-1 homolog C)
- MAFB (MAF bZIP transcription factor B)
- TBC1D19 (TBC1 domain family member 19)
- LRRC8E (leucine rich repeat containing 8 VRAC subunit E)
- EIF5A2 (eukaryotic translation initiation factor 5A2)
- SUZ12P1 (SUZ12 pseudogene 1)
- BMERB1 (bMERB domain containing 1)
- FBXO31 (F-box protein 31)
- CIAO3 (cytosolic iron-sulfur assembly component 3)
- STX5 (syntaxin 5)
- PIGH (phosphatidylinositol glycan anchor biosynthesis class H)
- ZNF747 (zinc finger protein 747)
- RAMP1 (receptor activity modifying protein 1)
- MBTD1 (mbt domain containing 1)
- HLA-J (major histocompatibility complex, class I, J (pseudogene))
- TWF2 (twinfilin actin binding protein 2)
- BCL11B (BCL11 transcription factor B)
- TDRD1 (tudor domain containing 1)
- CHST10 (carbohydrate sulfotransferase 10)
- ZFAND3 (zinc finger AN1-type containing 3)
- ZNF282 (zinc finger protein 282)
- DYNC2H1 (dynein cytoplasmic 2 heavy chain 1)
- PIP5K1C (phosphatidylinositol-4-phosphate 5-kinase type 1 gamma)
- ATF7IP2 (activating transcription factor 7 interacting protein 2)
- ZNF552 (zinc finger protein 552)
- SNAPC2 (small nuclear RNA activating complex polypeptide 2)
- TOM1 (target of myb1 membrane trafficking protein)
- DHX35 (DEAH-box helicase 35)
- MXD3 (MAX dimerization protein 3)
- ARHGDIB (Rho GDP dissociation inhibitor beta)
- KIZ (kizuna centrosomal protein)
- STK25 (serine/threonine kinase 25)
- TMA16 (translation machinery associated 16 homolog)
- GCNT2 (glucosaminyl (N-acetyl) transferase 2 (I blood group))
- STAG3L1 (STAG3 cohesin complex component like 1 (pseudogene))
- TUBGCP5 (tubulin gamma complex component 5)
- TET3 (tet methylcytosine dioxygenase 3)
- TCTN1 (tectonic family member 1)
- SLC12A9 (solute carrier family 12 member 9)
- GLCE (glucuronic acid epimerase)
- N4BP3 (NEDD4 binding protein 3)
- LMAN1 (lectin, mannose binding 1)
- GDAP2 (ganglioside induced differentiation associated protein 2)
- GPATCH3 (G-patch domain containing 3)
- NECAB3 (N-terminal EF-hand calcium binding protein 3)
- PGPEP1 (pyroglutamyl-peptidase I)
- LYRM9 (LYR motif containing 9)
- SOX12 (SRY-box transcription factor 12)
- ERCC5 (ERCC excision repair 5, endonuclease)
- BAG4 (BAG cochaperone 4)
- SCD5 (stearoyl-CoA desaturase 5)
- EPB41L5 (erythrocyte membrane protein band 4.1 like 5)
- B3GNT2 (UDP-GlcNAc:betaGal beta-1,3-N-acetylglucosaminyltransferase 2)
- MVD (mevalonate diphosphate decarboxylase)
- DSCAM (DS cell adhesion molecule)
- CHPF (chondroitin polymerizing factor)
- KMT5A (lysine methyltransferase 5A)
- ATP8B2 (ATPase phospholipid transporting 8B2)
- ZCWPW1 (zinc finger CW-type and PWWP domain containing 1)
- LMNB2 (lamin B2)
- CPSF7 (cleavage and polyadenylation specific factor 7)
- H2BC4 (H2B clustered histone 4)
